# Rare Variability Drug-Induced Mode GSE97679 1

Organism: Homo sapiens
Source: Enrichr library RNAseq Automatic GEO Signatures Human
Set type: genes differentially expressed between conditions of a GEO RNA-seq study

Up-regulated or higher (250):
ANLN, CENPO, STK32B, TOP2A, FEN1, SAPCD2, MCM5, BIRC5, TAFA5, BUB1, BOP1, PMAIP1, TUBA1C, RRM2, MMP15, PAQR4, AK4, COTL1, CKAP2L, KNL1, GINS1, TUBA1B, RCC1, ETV1, TUBG1,
TIMP3, NME1, CDCA5, MCM7, SMC4, FANCI, KIF18A, HES1, NCAPG, GINS2, RECQL4, ESPL1, SGO2, HTR7, SACK1D, KIF15, CDCA8, H2AX, TYMS, DBF4, TNFRSF10B, STIL, SPRY4, E2F1, SKA1,
FGFR4, SLCO4A1, DUSP6, CCNB1, SPC25, HMGB3, CLSPN, IQGAP3, CDC20, CDCA2, FOSL1, TNFRSF19, CDC6, AC010970.2, ATAD2, NCAPD3, TRIP13, TROAP, ALDH1B1, ITGA4, MELK, KIF2C, FANCD2, LPXN, ETV4,
CENPF, DDIT4, POU3F2, SGO1, CHAF1A, TOMM40, ASF1B, LRP5, TEDC2, CDC45, TPD52, TIMELESS, POLQ, NCAPH, TACC3, SLC43A3, TK1, TONSL, ITGA6, TTK, RP11-566K11.2, CHEK1, GDF15, CDCA3, SH2B3,
ZNF689, PCLAF, FABP5, KIFC3, NEK2, SKA3, GTSE1, DEPDC1, HJURP, SPC24, MIA, SDC3, CTPS1, POC1A, HMGA1, POLA2, ADGRE5, LEF1, OSBPL10, CENPM, TMX4, NR4A1, RAD51AP1, ETV5, SPAG5,
MYC, PLAT, APOBEC3B, DTL, KRT18, C2CD2, ECT2, LDLR, INPP5F, PLK1, INCENP, LIG1, CCND1, KIF23, MCM10, AURKA, ORC1, PRKAR1B, CRYBG1, IER3, MARCKSL1, TPX2, CENPH, HMMR, KIF18B,
ASPM, KIF4A, PRAG1, SLC35F2, KIF14, KIF20B, WDR62, MYBL2, SHCBP1, LRP8, SLC25A10, KPNA2, PKM, DPYSL2, TUBB4B, SH3TC2, BUB1B, PCNA, TICRR, TMPO, TMEM163, RELT, NCAPG2, AC127070.1, DHCR24,
CIT, UBE2C, KIF11, CIP2A, PRR11, LMNB2, E2F2, FOXM1, PRC1, USP53, PKMYT1, DNMT1, ADCY3, UCN2, GALE, ZWINT, UBASH3B, LAMA1, HK2, CDK1, AURKB, SPRY2, C1QTNF1, MTHFD2, SLC20A1,
BRI3BP, WEE1, ST6GAL1, EXO1, IL27RA, DUSP4, PLP2, ENPP1, SOD3, HASPIN, EGR3, MCM2, CDC25A, NUSAP1, CHST2, PBK, HELLS, CENPN, TUBB, POLE, ARHGAP11A, MCM4, FASN, FANCA, RAD51,
CDT1, DBNDD1, MCM3, DSCC1, UHRF1, DDIAS, BHLHE40, GAPDH, RFC3, MKI67, MC1R, MCM6, NRROS, PHLDA2, RACGAP1, KIFC1, ACTN1, LMNB1, RAD54L, PTPRF, PVR, CEP55, IPO4, RRM1, THOP1

Down-regulated or lower (250):
CITED2, DNAH1, TAGLN, PPP1R21, GMIP, RUNDC3A, EMP1, CCDC159, STAT2, TRMT9B, TGFBR2, CEBPD, PNRC1, DNAJB2, ITPKB, PLXNB1, CYBRD1, MR1, TMEM198B, UNC13D, ARHGAP31, MTURN, NHLRC3, KCNJ13, PHACTR1,
EFHC1, ANKZF1, RASA4, GREM2, C1S, PDZD2, TRAK1, CBX7, PRICKLE2, ZEB2, ABCB5, MINDY1, FAXDC2, KLHL41, PLCL1, RNASEL, BTG1, H2BC21, RP11-106M3.2, ARHGEF10L, CPA4, BCL6, OTUD1, SEMA6C, KLHL24,
CNPPD1, MYRF, MREG, ARHGEF17, DIPK1C, DPPA4, EFNA1, RSRP1, APBB3, AMZ2P1, ARHGAP24, EOMES, TMEM167B, CITED1, CLK4, ZFYVE1, IFIT1, TMEM140, IRF9, SHC4, MEGF9, TTC14, SGCD, TCP11L2, STON1,
TOM1L2, TRIB2, TERT, HBP1, FOXD3, IQCN, CCDC126, IGFBP3, CFAP44, TMOD1, COL24A1, RHOBTB1, LAMB2, ACTA2, CALCOCO1, SMAD6, SLC25A27, IFI6, DTWD1, SLC2A13, SATB1, TTLL3, RNF122, TSPAN31, MAST4,
LPAR6, TSPYL4, SMIM14, RP11-466H18.1, ASPA, ATP6V0A1, ZFAND5, GSTA4, NR5A2, BHLHE22, RBM43, YPEL5, HSPA12A, KNDC1, PBXIP1, LBH, GTF2IRD2B, AMY2B, CRYL1, SOX4, PTK2B, STK32A, YPEL3, PTPRM, TRPV1,
HNMT, MBP, CSF1, ATG14, H2BC5, TRIM63, PRAME, ADHFE1, CCDC9B, SENP7, ABL1, AGXT, C1R, RUNX1, BMF, EPAS1, PLP1, ATG2A, DMD, PCMTD1, KIAA0408, RNPC3, AVIL, MAP3K12, HTR7P1,
SIPA1L2, KANK2, EPS8L2, ZER1, EFCAB7, MST1, LNP1, C1orf198, CAV2, STARD5, CTD-2287O16.1, PPP2R2B, YPEL1, N4BP2L1, GOLGA8N, H4C15, AIF1L, MAPT, CERS4, NATD1, H2AC6, ZNF767P, IL17D, ZFP90, AFF3,
ZNF608, SYT7, KSR1, TMEM86A, PLA2G6, VAMP2, CCDC191, FOXO4, TFEB, LMTK1, GULP1, C11orf71, DUSP22, NAV3, LRRTM4, FSTL1, CREBRF, RABL2A, STAT5A, FSTL3, TSPYL2, YPEL4, LRIG3, RP3-403A15.5, TYRP1,
GSDME, SLC5A10, SLC6A6, TOX, MYO15B, TFAP2A, PTEN, PRSS27, ARID5B, MCC, AC009060.2, ST8SIA6, PDGFRA, CDC42EP4, SEMA7A, CFAP70, SNAI2, GABARAPL1, PCDHB5, MNMIP1, MTMR3, CLK1, BBC3, STAT3, ATP2B4,
SIDT2, DENND6B, MCF2L, RASA4B, WSB1, PPP2R5B, CCDC40, CCDC146, EZH1, ING4, HEBP1, MXD4, LPAR2, DMKN, NANOS1, ZNF536, LRRC39, C1RL, GNAI1, PLSCR4, RFTN2, RAB3C, TRPM1, LMBR1L, EGLN3

Study: GSE97679
